Ganciclovir
Homo sapiens, Enrichr library LINCS L1000 Chem Pert Consensus Sigs

Set type: genes differentially expressed after treatment with a drug or compound
Resource: https://maayanlab.cloud/sigcom-lincs/#/Download

Up-regulated or higher (242):
NMU, PAN2, CAV2, ZNF395, UCHL3, MRPS12, EIF5A, CLEC11A, CIAO3, COQ2, CCND2, ITGB3, NFKBIE, CSRP3, IFI44, ADGRL2, SEMA3C, MRPL13, SNRPG, TIMM9, GINS1, LAPTM4B, CHEK1, AHCY, TGM2,
SCG5, ID3, MCM6, C1D, CRIP1, LRP12, IFIT1, MAD2L1, PRSS21, FAM216A, TMEM45A, DKK3, GABRE, ACYP2, HILPDA, MRPS16, TNFAIP8, ESRRG, NUP37, FOXE1, HHEX, RANBP1, NDST1, AICDA, IGFBP3,
KLK7, PCLO, TXNDC9, KIF20A, NPY1R, ITGA5, EAF2, GREM1, PRIM1, MOB4, ACP5, CKS1B, LOX, SNX7, PTP4A3, LACTB2, CDKN3, XAF1, ZNF532, SSR3, ZNF706, PLD3, ACADM, ZFPM2, PCNA,
MIS12, SC5D, TPM4, SNAP25, HMG20B, BHLHE41, PKD2, EIF2S2, TMEM259, RBP1, PLCL1, CNN3, MRPS28, SMAD1, PRPF4, NETO2, TPBG, JCAD, MEF2C, PEA15, SHISAL1, COMP, TMEM165, CDH2, CSAD,
FCHSD2, FKBP1A, LBH, CHGB, LRRC40, OAS1, TBX3, COPS4, FBXW7, ELMO1, CHIC2, GPSM2, MLLT3, NKX3-1, NRCAM, GRK5, GFRA1, MSMO1, PPP1R13B, NTS, CDH13, CXCL10, PKM, CXCL13, TBL1XR1,
TSPYL5, SCARB2, CXCL11, NPTX2, SPARC, KCNJ16, CRIP2, ELOVL6, KLF11, CD40, TMEM135, NUDT9, SIRPA, PELO, SERHL2, ME1, CDHR1, TMEM126B, CAV1, HPS4, MT1F, STXBP6, MRPL15, MYT1L, NBEA,
TFAP2C, CXCL6, ZNF804A, NCAM1, BST2, SCD, IFIT5, LRRN3, FZD6, CDC20, TNC, TCEAL9, ST18, GOLT1B, ZBED2, DNAJA3, SHC1, ST6GAL1, TSPAN12, SLC25A32, MOK, SMC2, NDUFB6, SOX11, PSMA3,
CADM1, NEFH, TPRKB, CXCL9, PSMA6, CARMIL1, GBP1, KLK8, PPP1R14B, SCNN1A, ALCAM, LSM5, C1QTNF3, TBC1D9, ARMCX2, IL15, NDUFS4, ARMCX1, CCNA2, RAPGEF5, NBL1, CD200, PRMT1, WT1, KCNK3,
RHOB, KIF16B, ELK3, ZNF302, FASTKD3, TNFSF10, GPC4, APEX1, SPINK2, FLRT3, DERL2, RBFOX2, ST3GAL6, GGH, CLGN, ROBO1, FANCL, FHOD3, MS4A1, MMADHC, PLOD2, CDC25B, SULF1, ARHGAP32, MRPL48,
FAM13A, GSTT2, STMN2, NAT1, CKM, SNRPB2, OAZ1, SAP30, LAMP3, POLE3, EPHB2, KLK6, LY6E, DACH1, NDFIP1, NLRP2, SLCO3A1

Down-regulated or lower (249):
ABCA8, ACSL5, ACTG2, ADAMTS1, ADH1B, ADIRF, ADRB2, AGR2, AGT, AK1, AKAP7, ALB, ALDH3A2, ALDOB, ALOX5AP, AMDHD2, ANKRD11, ANXA10, ANXA11, ANXA2, APOH, AQP3, AQP9, AREG, ASMTL,
ATP6V0E2, BEX1, BMP4, BRD2, C3, C3AR1, C4BPA, C4BPB, CANT1, CD14, CD1A, CD99, CDH1, CDKN1A, CFD, CFI, CHI3L1, CHI3L2, CHPT1, CHST2, CLIC3, CLU, COBL, COL5A2, COL6A3,
COLEC12, CPA3, CPVL, CRISP3, CST7, CTSE, CTSK, CX3CR1, CXADR, CXCL14, CXCL2, CYFIP2, CYP1B1, CYTL1, DAXX, DBN1, DCN, DHRS3, DKK1, DLX5, DSP, DYNC1LI2, E2F2, ECI2, EHF,
EMP1, EPCAM, EXPH5, F2RL1, F5, FABP4, FAM107A, FAM8A1, FAXDC2, FBLN1, FCGBP, FCGR3B, FEZ2, FGFR3, FMO1, FMO2, FNBP1, FOLR2, FOXC1, FPR1, FSTL1, FTH1, GABRP, GALNT3, GCHFR,
GLDC, GLUL, GNA15, GPM6B, GPR65, GPRC5A, GZMH, HLA-DQA1, HP, HSD17B8, ID4, IGFBP1, IGFBP2, IL17RB, IL7R, IQGAP2, IRF6, ITGA6, ITGB2, ITGBL1, ITIH2, KIF5B, KLF13, KLF5, KLF6,
KLRK1, KRAS, KRT19, KRT5, LAMA2, LASP1, LCK, LGALS4, LTF, LY6D, MAN1C1, MAOB, MAP7, MARCKSL1, MBP, MECOM, MED13, METRN, MICB, MME, MMP7, MSRA, MSX1, MUC5B, MXRA5,
MYO1F, NAMPT, NFATC3, NHERF1, NKG7, NOTCH1, OXA1L, P2RX5, P2RY14, PCOLCE, PDGFD, PDGFRA, PDZD8, PERP, PGC, PIPOX, PLEKHB1, PLPP3, PODXL, POSTN, PPL, PRF1, PRKCA, PRKCH, PSIP1,
PTCH1, PTP4A2, PTX3, RAP2B, RCAN1, RCAN2, RGL2, RNASE1, RNASET2, RNF10, S100A10, S100P, SAT1, SEL1L3, SELENBP1, SELENOP, SERPINA1, SERPINA3, SERPINA5, SERPINB1, SERPINB5, SERPING1, SFRP4, SLA, SLC16A6,
SLC1A3, SLC26A2, SLC7A11, SLPI, SNTB2, SORD, SOX9, SPATA2L, SPINK1, SPP1, SPRY2, SRPK2, SRPX, STAG2, STC1, STEAP3, STUB1, STX18, SULT1A1, SYNM, TARP, TCN1, TESC, TF, TFPI,
TGFBR3, TLR4, TM4SF1, TMEM176B, TMEM255A, TMT1A, TOB1, TOM1L1, TPPP3, TRH, TSPAN1, TSPAN8, TTC38, TUBB2A, UBQLN2, USP47, USP7, VNN1, VSIG4, WEE1, WLS, WNK1, ZC3HAV1, ZNF106
